# CPC019 HEPG2 6H-geldanamycin-10.0

Organism: Homo sapiens
Source: Enrichr library LINCS L1000 Chem Pert
Set type: genes differentially expressed after treatment with a drug or compound
Resource: https://clue.io/

Up-regulated or higher (86):
- ADH5 (alcohol dehydrogenase 5 (class III), chi polypeptide)
- SPPL2B (signal peptide peptidase like 2B)
- FXR1 (FMR1 autosomal homolog 1)
- FSCN1 (fascin actin-bundling protein 1)
- NMT1 (N-myristoyltransferase 1)
- SSBP2 (single stranded DNA binding protein 2)
- CCL25 (C-C motif chemokine ligand 25)
- CIB2 (calcium and integrin binding family member 2)
- PLXDC1 (plexin domain containing 1)
- C5 (complement C5)
- SRGN (serglycin)
- CLTB (clathrin light chain B)
- H1-10 (H1.10 linker histone)
- EPOR (erythropoietin receptor)
- EPN2 (epsin 2)
- PRX (periaxin)
- CENPC (centromere protein C)
- DLGAP1 (DLG associated protein 1)
- SOD2 (superoxide dismutase 2)
- EZH1 (enhancer of zeste 1 polycomb repressive complex 2 subunit)
- PODXL (podocalyxin like)
- CCNF (cyclin F)
- CENPS (centromere protein S)
- ENSA (endosulfine alpha)
- DYRK1B (dual specificity tyrosine phosphorylation regulated kinase 1B)
- ANO3 (anoctamin 3)
- SOX11 (SRY-box transcription factor 11)
- NREP (neuronal regeneration related protein)
- ZNF586 (zinc finger protein 586)
- TGM3 (transglutaminase 3)
- ATP11B (ATPase phospholipid transporting 11B (putative))
- TMEM258 (transmembrane protein 258)
- LOXL1 (lysyl oxidase like 1)
- CD53 (CD53 molecule)
- TKFC (triokinase and FMN cyclase)
- HSPH1 (heat shock protein family H (Hsp110) member 1)
- HSP90B1 (heat shock protein 90 beta family member 1)
- CD80 (CD80 molecule)
- ITM2B (integral membrane protein 2B)
- ACTL7B (actin like 7B)
- PHGDH (phosphoglycerate dehydrogenase)
- SPTAN1 (spectrin alpha, non-erythrocytic 1)
- AMZ2 (archaelysin family metallopeptidase 2)
- AMT (aminomethyltransferase)
- RFPL2 (ret finger protein like 2)
- MELK (maternal embryonic leucine zipper kinase)
- IGHM (immunoglobulin heavy constant mu)
- BRCA2 (BRCA2 DNA repair associated)
- CMAS (cytidine monophosphate N-acetylneuraminic acid synthetase)
- ZNF16 (zinc finger protein 16)
- SLC30A10 (solute carrier family 30 member 10)
- RRP8 (ribosomal RNA processing 8)
- SPINK2 (serine peptidase inhibitor Kazal type 2)
- GADD45A (growth arrest and DNA damage inducible alpha)
- HSPA13 (heat shock protein family A (Hsp70) member 13)
- PRKAG2 (protein kinase AMP-activated non-catalytic subunit gamma 2)
- RFX1 (regulatory factor X1)
- BSPRY (B-box and SPRY domain containing)
- NUSAP1 (nucleolar and spindle associated protein 1)
- KIF18B (kinesin family member 18B)
- SGF29 (SAGA complex associated factor 29)
- WDR26 (WD repeat domain 26)
- IMPG1 (interphotoreceptor matrix proteoglycan 1)
- SLC22A1 (solute carrier family 22 member 1)
- GRID2 (glutamate ionotropic receptor delta type subunit 2)
- APOC4 (apolipoprotein C4)
- SQLE (squalene epoxidase)
- GOLGA1 (golgin A1)
- SERPINB13 (serpin family B member 13)
- SERPINB3 (serpin family B member 3)
- RMC1 (regulator of MON1-CCZ1)
- ARL6IP1 (ARL6 interacting reticulophagy regulator 1)
- ASRGL1 (asparaginase and isoaspartyl peptidase 1)
- SLC38A6 (solute carrier family 38 member 6)
- PLXNA1 (plexin A1)
- EPB41L2 (erythrocyte membrane protein band 4.1 like 2)
- DICER1 (dicer 1, ribonuclease III)
- PIK3R4 (phosphoinositide-3-kinase regulatory subunit 4)
- CZIB (CXXC motif containing zinc binding protein)
- DNAJB4 (DnaJ heat shock protein family (Hsp40) member B4)
- CD40 (CD40 molecule)
- OXA1L (OXA1L mitochondrial inner membrane insertase)
- EML3 (EMAP like 3)
- ITCH (itchy E3 ubiquitin protein ligase)
- BFSP2 (beaded filament structural protein 2)
- FRS3 (fibroblast growth factor receptor substrate 3)

Down-regulated or lower (49):
- ALOX5AP (arachidonate 5-lipoxygenase activating protein)
- AKT3 (AKT serine/threonine kinase 3)
- NPRL3 (NPR3 like, GATOR1 complex subunit)
- NRAS (NRAS proto-oncogene, GTPase)
- ATP6V1D (ATPase H+ transporting V1 subunit D)
- ATF4 (activating transcription factor 4)
- ARHGAP35 (Rho GTPase activating protein 35)
- PRPF18 (pre-mRNA processing factor 18)
- KIAA0319L (KIAA0319 like)
- EHD1 (EH domain containing 1)
- UGGT1 (UDP-glucose glycoprotein glucosyltransferase 1)
- CACNA1I (calcium voltage-gated channel subunit alpha1 I)
- CTAGE11P (CTAGE family member 11, pseudogene)
- CCDC40 (coiled-coil domain 40 molecular ruler complex subunit)
- HAVCR1 (hepatitis A virus cellular receptor 1)
- B4GALT7 (beta-1,4-galactosyltransferase 7)
- SOS2 (SOS Ras/Rho guanine nucleotide exchange factor 2)
- TM4SF1 (transmembrane 4 L six family member 1)
- CCL11 (C-C motif chemokine ligand 11)
- GAPDH (glyceraldehyde-3-phosphate dehydrogenase)
- NRF1 (nuclear respiratory factor 1)
- CCL5 (C-C motif chemokine ligand 5)
- YRDC (yrdC N6-threonylcarbamoyltransferase domain containing)
- DTNA (dystrobrevin alpha)
- KRT31 (keratin 31)
- L1CAM (L1 cell adhesion molecule)
- CEP164 (centrosomal protein 164)
- CCDC33 (coiled-coil domain containing 33)
- IL13RA1 (interleukin 13 receptor subunit alpha 1)
- BMP7 (bone morphogenetic protein 7)
- CEBPD (CCAAT enhancer binding protein delta)
- IGF2R (insulin like growth factor 2 receptor)
- JMJD7 (jumonji domain containing 7)
- ZNF232 (zinc finger protein 232)
- DCP1A (decapping mRNA 1A)
- GNPDA1 (glucosamine-6-phosphate deaminase 1)
- DNAJB12 (DnaJ heat shock protein family (Hsp40) member B12)
- BMP3 (bone morphogenetic protein 3)
- DNTTIP2 (deoxynucleotidyltransferase terminal interacting protein 2)
- MTCL1 (microtubule crosslinking factor 1)
- BDH2 (3-hydroxybutyrate dehydrogenase 2)
- IPO13 (importin 13)
- PPP2R5D (protein phosphatase 2 regulatory subunit B'delta)
- UBR5 (ubiquitin protein ligase E3 component n-recognin 5)
- ADAR (adenosine deaminase RNA specific)
- EMC8 (ER membrane protein complex subunit 8)
- ACKR2 (atypical chemokine receptor 2)
- ABI2 (abl interactor 2)
- MAGEB2 (MAGE family member B2)
